# CPC014 VCAP 6H-vorinostat-10.0

Organism: Homo sapiens
Source: Enrichr library LINCS L1000 Chem Pert
Set type: genes differentially expressed after treatment with a drug or compound
Resource: https://clue.io/

Up-regulated or higher (104):
- ABCA5 (ATP binding cassette subfamily A member 5)
- ACADL (acyl-CoA dehydrogenase long chain)
- ADAMTS7 (ADAM metallopeptidase with thrombospondin type 1 motif 7)
- ADH5 (alcohol dehydrogenase 5 (class III), chi polypeptide)
- AKR1C3 (aldo-keto reductase family 1 member C3)
- ALAS1 (5'-aminolevulinate synthase 1)
- ANKRA2 (ankyrin repeat family A member 2)
- APOE (apolipoprotein E)
- ARF3 (ARF GTPase 3)
- ARHGAP28 (Rho GTPase activating protein 28)
- ARL4C (ARF like GTPase 4C)
- ASIC2 (acid sensing ion channel subunit 2)
- AURKA (aurora kinase A)
- BEST2 (bestrophin 2)
- C10orf95 (chromosome 10 open reading frame 95)
- C1QA (complement C1q A chain)
- C1QB (complement C1q B chain)
- CA12 (carbonic anhydrase 12)
- CA5BP1 (carbonic anhydrase 5B pseudogene 1)
- CACNA1D (calcium voltage-gated channel subunit alpha1 D)
- CACNG4 (calcium voltage-gated channel auxiliary subunit gamma 4)
- CACNG5 (calcium voltage-gated channel auxiliary subunit gamma 5)
- CALCRL (calcitonin receptor like receptor)
- CCDC144A (coiled-coil domain containing 144A)
- CCKBR (cholecystokinin B receptor)
- CCNA1 (cyclin A1)
- CCND2 (cyclin D2)
- CCR1 (C-C motif chemokine receptor 1)
- CCR9 (C-C motif chemokine receptor 9)
- CD44 (CD44 molecule (IN blood group))
- CD8B (CD8 subunit beta)
- CD93 (CD93 molecule)
- CDKN2A (cyclin dependent kinase inhibitor 2A)
- CEP85 (centrosomal protein 85)
- CHMP6 (charged multivesicular body protein 6)
- COPS7B (COP9 signalosome subunit 7B)
- COPS8 (COP9 signalosome subunit 8)
- COPZ2 (coat protein complex I subunit zeta 2)
- CPNE6 (copine 6)
- CRIM1 (cysteine rich transmembrane BMP regulator 1)
- DCLK1 (doublecortin like kinase 1)
- DDX52 (DExD-box helicase 52)
- DHRS12 (dehydrogenase/reductase 12)
- DHX38 (DEAH-box helicase 38)
- DICER1 (dicer 1, ribonuclease III)
- DMTN (dematin actin binding protein)
- DNASE1L3 (deoxyribonuclease 1L3)
- DUSP1 (dual specificity phosphatase 1)
- DYNC1LI1 (dynein cytoplasmic 1 light intermediate chain 1)
- DYRK2 (dual specificity tyrosine phosphorylation regulated kinase 2)
- EFCAB11 (EF-hand calcium binding domain 11)
- EI24 (EI24 autophagy associated transmembrane protein)
- EMG1 (EMG1 N1-specific pseudouridine methyltransferase)
- EPAS1 (endothelial PAS domain protein 1)
- EPOR (erythropoietin receptor)
- EPS8L1 (EPS8 signaling adaptor L1)
- ERBB3 (erb-b2 receptor tyrosine kinase 3)
- ESRRA (estrogen related receptor alpha)
- ETAA1 (ETAA1 activator of ATR kinase)
- FAM174C (family with sequence similarity 174 member C)
- FOXN3 (forkhead box N3)
- GADD45A (growth arrest and DNA damage inducible alpha)
- GADD45B (growth arrest and DNA damage inducible beta)
- GHR (growth hormone receptor)
- GNAI3 (G protein subunit alpha i3)
- GNAQ (G protein subunit alpha q)
- GOLGA1 (golgin A1)
- GRTP1 (growth hormone regulated TBC protein 1)
- H3C11 (H3 clustered histone 11)
- IGFBP1 (insulin like growth factor binding protein 1)
- ISOC1 (isochorismatase domain containing 1)
- KAT7 (lysine acetyltransferase 7)
- KHDRBS3 (KH RNA binding domain containing, signal transduction associated 3)
- LAMA1 (laminin subunit alpha 1)
- LAP3 (leucine aminopeptidase 3)
- LEPR (leptin receptor)
- MAGEB2 (MAGE family member B2)
- MAP1A (microtubule associated protein 1A)
- MAP3K4 (mitogen-activated protein kinase kinase kinase 4)
- MARF1 (meiosis regulator and mRNA stability factor 1)
- MTERF3 (mitochondrial transcription termination factor 3)
- NFIB (nuclear factor I B)
- NOTCH1 (notch receptor 1)
- NPY (neuropeptide Y)
- NRG1 (neuregulin 1)
- NUBP2 (NUBP iron-sulfur cluster assembly factor 2, cytosolic)
- PAGR1 (PAXIP1 associated glutamate rich protein 1)
- PLS1 (plastin 1)
- POU3F2 (POU class 3 homeobox 2)
- PPIL2 (peptidylprolyl isomerase like 2)
- PRKCQ (protein kinase C theta)
- PRY (PTPN13 like Y-linked)
- PTPRC (protein tyrosine phosphatase receptor type C)
- PTPRF (protein tyrosine phosphatase receptor type F)
- RASA1 (RAS p21 protein activator 1)
- RPS6KA1 (ribosomal protein S6 kinase A1)
- SPAG7 (sperm associated antigen 7)
- STUM (stum, mechanosensory transduction mediator homolog)
- TEDC2 (tubulin epsilon and delta complex 2)
- ZNF329 (zinc finger protein 329)
- ZNF586 (zinc finger protein 586)
- ZNF821 (zinc finger protein 821)
- ZNF83 (zinc finger protein 83)
- ZNF862 (zinc finger protein 862)

Down-regulated or lower (89):
AASDHPPT, ACO2, ACSBG1, ACSL5, ADCY3, AKT1, ARHGAP25, ARID4B, ARL3, ASGR1, ASPN, ATP2C1, ATP6V0C, AUP1, AURKA, B3GALT1, BUB1, C2CD2, CADM4, CASP3, CASP6, CCHCR1, CCNT2, CD84, CDC14A,
CHD3, CHRNA4, CLCA1, CROCC, CSPG5, CTF1, CTNND1, CYFIP2, CYP1A1, CYP2A7P1, DAXX, DFFA, DIMT1, DMAC2L, DNAJC4, DSP, EED, EIF1, EIF3M, ELK4, EPHB1, ERG28, FBXO11, GBX1, GPR161,
HILPDA, HLA-DMA, HNRNPH2, HNRNPH3, HRH3, HUS1, IL21R, IL6, INVS, JPT2, KLF9, LILRA2, LINC01565, LYRM1, METRN, MOG, MYL9, NOC2L, NOSIP, NUP133, NUP210, NUP214, NUP93, PCM1, PDE4DIP,
PIGB, PMM2, PRDX6, RBM48, RFX5, RNF34, SHB, SMNDC1, SPTAN1, TG, TRAPPC6A, TRIO, TUBB6, UBE2L6
